Organism: Mus musculus (genes given as human orthologs)
Source: Harmonizome dataset RummaGEO Gene Perturbation Signatures
Set type: gene perturbation
Association: gene-gene perturbation associations by differential expression of genes across RNA-seq samples from NCBI GEO
Measurement: gene expression by RNA-seq

Increased expression (66):
TEAD1, DZIP3, RTTN, GSC2, RCBTB1, CBX5, GTF2A1, SORL1, LRRC8C, CKAP5, ARFGEF2, NUCKS1, FAT1, XRN1, MDC1, FZD3, MIB1, AFF1, SYNE2, RPL22L1, NCOA6, XIAP, BICRA, TENM3, FRAS1,
ZNF318, VANGL2, IBTK, LMLN, CPD, USF3, ADNP, EP400, ZMIZ1, C1GALT1, IGSF9B, RASAL2, RBM41, GATAD2B, NEO1, UBE3A, SMAD4, PRKDC, RFX3, UBR3, CHD9, CENPF, FBN1, GNPTAB, ZFHX3,
ITGA8, CSNK1A1, KBTBD2, SRGAP2, METTL4, KNL1, SPPL3, ASXL2, PTPRS, RCOR1, LSM14A, MSI2, SLC4A4, SLC5A3, MARCHF6, CBLB

Decreased expression (50):
- ANP32B (acidic nuclear phosphoprotein 32 family member B)
- AP2M1 (adaptor related protein complex 2 subunit mu 1)
- ATP5F1B (ATP synthase F1 subunit beta)
- BAG1 (BAG cochaperone 1)
- C16orf89 (chromosome 16 open reading frame 89)
- CCT5 (chaperonin containing TCP1 subunit 5)
- CDC37 (cell division cycle 37, HSP90 cochaperone)
- COMMD1 (copper metabolism domain containing 1)
- COPS4 (COP9 signalosome subunit 4)
- CUTA (cutA divalent cation tolerance homolog)
- CYTH4 (cytohesin 4)
- ESS2 (ess-2 spliceosome associated protein)
- FASTKD3 (FASTK mitochondrial RNA regulator 3)
- FTSJ1 (FtsJ RNA 2'-O-methyltransferase 1)
- GINS4 (GINS complex subunit 4)
- GLRX3 (glutaredoxin 3)
- GSTO1 (glutathione S-transferase omega 1)
- HP (haptoglobin)
- IK (IK cytokine)
- KIF22 (kinesin family member 22)
- KLF2 (KLF transcription factor 2)
- LTBR (lymphotoxin beta receptor)
- MDK (midkine)
- MEN1 (menin 1)
- MTRR (5-methyltetrahydrofolate-homocysteine methyltransferase reductase)
- MYO1F (myosin IF)
- NANS (N-acetylneuraminate synthase)
- PMF1 (polyamine modulated factor 1)
- POLR2C (RNA polymerase II subunit C)
- POR (cytochrome p450 oxidoreductase)
- PPP1CA (protein phosphatase 1 catalytic subunit alpha)
- PSMB1 (proteasome 20S subunit beta 1)
- PSMB6 (proteasome 20S subunit beta 6)
- RPL5 (ribosomal protein L5)
- RPS27A (ribosomal protein S27a)
- RPS6 (ribosomal protein S6)
- RRP1 (ribosomal RNA processing 1)
- RTCB (RNA 2',3'-cyclic phosphate and 5'-OH ligase)
- SLC25A3 (solute carrier family 25 member 3)
- SMYD2 (SET and MYND domain containing 2)
- SNRPB (small nuclear ribonucleoprotein polypeptides B and B1)
- SYT13 (synaptotagmin 13)
- TEAD2 (TEA domain transcription factor 2)
- THYN1 (thymocyte nuclear protein 1)
- TMEM254 (transmembrane protein 254)
- TMEM97 (transmembrane protein 97)
- TXN2 (thioredoxin 2)
- TYROBP (transmembrane immune signaling adaptor TYROBP)
- UBE2R2 (ubiquitin conjugating enzyme E2 R2)
- YARS1 (tyrosyl-tRNA synthetase 1)

Set: GSE229698_1_v_3_traf7_mouse
wt rep mouse embryo developmental stage e9.5 wild type none vs traf7 ecko rep mouse embryo developmental stage e9.5 endothelim specific knockout none (RummaGEO, )
Study: GSE229698
Link: https://rummageo.com/term-search?q=GSE229698
